GTF2A2
Homo sapiens, CM4AI KOLF21J CRISPRi Gene Perturbation Atlas, Harmonizome

Up-regulated genes (391):
AAMP, ABCA12, ABCC3, ABHD1, ACTR3C, ADAMTS15, ADAMTSL3, ADAT3, ADGRA1, ADGRD1, ADH6, ADK, AIF1, AJUBA, AKR7A2, AMDHD1, ANKRD18A, ANKRD33, ANKRD7, ANO3, AP1M1, AP2M1, APBB3, APOL1, ARHGEF40,
ATP6V0B, ATP6V1E1, AURKAIP1, B4GALNT1, BMP3, BMPER, BORCS5, BRICD5, BRMS1L, C11orf87, C12orf57, C17orf78, C19orf67, C1orf162, C1orf87, C2CD4C, C2orf80, C6orf52, C9, CACNA1F, CACNG2, CACTIN, CAPN3, CATSPERZ, CC2D2B,
CCDC177, CCDC194, CCDC38, CCDC87, CCR6, CD200R1L, CD3D, CD79A, CD86, CDC23, CDK5R2, CENATAC, CERCAM, CFAP100, CLCNKA, CLCNKB, CLEC11A, CLEC18B, CLEC4D, CLRN2, CNR1, CNTN5, COL28A1, COL9A2, COLEC10,
CPLX1, CPLX3, CREBRF, CRYAB, CRYGB, CRYZ, CSAG3, CTXN2, CXorf58, CXXC1, CYGB, CYP27B1, CYP2B6, CYTH3, CYTIP, DACT3, DAZL, DDAH1, DDR1, DDX47, DES, DNAAF1, DNAH1, DND1, EBLN1,
EGF, ELAVL4, ELFN1, ELFN2, ENPP3, ENTPD3, EPCIP, ERFE, ERN2, ERVFRD-1, FAM151A, FAM161B, FAM181B, FAM186A, FAM187B, FAM228A, FAM3B, FAM89B, FAS, FBXW7, FCSK, FGF18, FLRT3, FLT3LG, FOXO4,
FPGT, FRG2C, FSHR, FYTTD1, GBX1, GCKR, GDF6, GET4, GFOD1, GJA10, GLB1L3, GNG3, GNGT2, GOLGA6B, GOLGA8T, GPR141, GPRASP1, GRIA4, GRID1, GRM3, GSTO2, GZMM, H3C1, HAAO, HAP1,
HEPHL1, HES2, HIRIP3, HNRNPA1L2, HRH1, HRK, HSD17B3, HTR6, IDH3A, IER2, IER3, IGFBP7, IKBKE, INAFM1, INSYN1, ITGB2, ITIH2, ITIH6, JCHAIN, JPT1, JUND, KANK4, KBTBD12, KCNAB2, KCNE3,
KCNG2, KCNJ14, KIF21A, KLF4, KLHL17, KLHL31, KLHL4, KLK10, KLK8, KLRK1, KPNA7, KRT4, LAMB3, LARP7, LAT, LCN12, LDLRAD2, LEFTY2, LIPF, LMX1B, LOC124906010, LOXL4, LRRC32, LRRC70, LRRC74B,
LRRN4, LRRTM2, LSAMP, LURAP1L, LYL1, LYPD5, MAGEB17, MAPK10, ME1, MISP3, MLX, MMP10, MMP20, MROH5, MRPS5, MSR1, MSX1, MTMR11, MTTP, MUCL3, MVB12A, MYBPC1, NARS1, NAT1, NAT9,
NBPF10, NDN, NDUFA3, NELL1, NFIB, NGEF, NLRP12, NPAP1, NPIPB11, NPL, NPR2, NSUN3, NT5M, NTF4, NUCB1, NUDT18, OBSL1, OLFML1, OOSP3, OR2B6, OR2J3, PAG1, PALS2, PARVA, PAX6,
PCDH11X, PCDH8, PCDHA1, PCDHA7, PCDHB1, PCDHGA4, PCDHGB3, PDCL2, PFKFB1, PFKM, PGA3, PIK3C2G, PIK3R5, PKLR, PLA1A, PLCD1, PLCXD3, POTEJ, POU5F1, POU6F2, PRB3, PRCD, PRICKLE1, PRPH2, PRR3,
PRRT4, PSMC4, PSMD11, PTGER1, PTPN7, RAB2A, RABL3, RASL10A, RCAN3, REC114, REP15, RGN, RGPD4, RGS2, RGS4, RHCE, RHOXF2, RNF112, RNPEPL1, RPH3A, RPS2, RSPO2, RSRP1, SCFD1, SCUBE2,
SEC24C, SERPINA5, SEZ6L, SFMBT2, SFRP4, SHCBP1L, SHISA7, SLC22A11, SLC23A1, SLC25A45, SLC26A8, SLC2A7, SLC39A5, SLC5A1, SLC6A17, SLC7A8, SLFN12, SMC3, SMIM36, SMIM5, SMLR1, SMTNL1, SMTNL2, SNAP25, SNRNP70,
SNTN, SNX30, SOWAHB, SP140L, SPATA22, SPATA9, SPDYC, SPMIP8, SPRED1, SRL, SSX2IP, STK16, SULT6B1, SUPT3H, SV2B, SYNGR4, SYNPO2L, SYT5, SYTL2, TAFA1, TAS1R1, TAS2R13, TBCEL, TECTA, TEKT3,
TEX11, TGM4, THPO, TIMM23B, TLK2, TMC8, TMEM127, TMEM132E, TMEM139, TMEM154, TMEM213, TMSB4X, TNC, TNFRSF17, TNFSF13B, TREX2, TRIL, TRIM11, TRPV3, TRPV5, TSC22D4, TSGA10IP, TTYH3, TUBB8, TWIST2,
UTS2, VASP, VWA3A, WDPCP, WWOX, XKRX, XYLB, YWHAQ, ZFP28, ZMYND15, ZNF266, ZNF311, ZNF383, ZNF70, ZNF774, ZPBP
